# trichostatin A-5935

Organism: Homo sapiens
Source: Harmonizome dataset CMAP Signatures of Differentially Expressed Genes for Small Molecules
Set type: small molecule perturbation
Association: gene-small molecule associations by differential expression of gene following small molecule perturbation
Measurement: gene expression by microarray

Increased expression (98):
TPMT, ZHX3, CDH18, ABCA7, RUNDC3B, SERPINB5, SRGAP3, PEG10, ZDHHC11, CYP46A1, ACSBG1, JCAD, CRISPLD2, DENND3, OASL, DHRS2, SELENOP, CCNA1, WDR47, GMPR, MAPRE2, LMCD1, KIF21B, PSMB9, TXNIP,
FSCN1, BAIAP3, ZEB1, TIMP3, PCLO, HEY1, PKNOX2, RGCC, EFNA3, CYP4F2, PIK3CD, DNAI7, PBXIP1, PLEKHO2, PDE4DIP, MAP3K13, RND1, RGS2, RETREG1, GTF2B, AHNAK2, YPEL1, SNAI2, RAI2, MAP1A,
ZNF230, GEM, NRTN, SERPINI1, RPS6KA2, VWA5A, GFPT2, CLTCL1, PRPH, GLDC, TUFT1, FAM13A, HYAL1, TTLL7, ZNF10, SLC17A7, GOSR2, CXADR, PADI3, TDRKH, TENT5C, SYT11, TMCC2, CHAC1, CDH15,
FYN, ZCCHC24, EPOR, RPL3L, SERPINB9, NXN, CLGN, GLRX, NAP1L3, RGL1, MAF, CDKN1C, NR4A3, GPR20, NPC1, VAMP1, CYLD, SIRT4, SH3GL3, ZNF204P, LIMA1, ENPP2, CLIP2

Decreased expression (99):
- ACKR3 (atypical chemokine receptor 3)
- ACTR8 (actin related protein 8)
- ACVR2B (activin A receptor type 2B)
- ADNP (activity dependent neuroprotector homeobox)
- AMIGO2 (adhesion molecule with Ig like domain 2)
- AP5S1 (adaptor related protein complex 5 subunit sigma 1)
- ARHGEF16 (Rho guanine nucleotide exchange factor 16)
- ARTN (artemin)
- BEGAIN (brain enriched guanylate kinase associated)
- BRINP3 (BMP/retinoic acid inducible neural specific 3)
- CALHM2 (calcium homeostasis modulator family member 2)
- CBFA2T3 (CBFA2/RUNX1 partner transcriptional co-repressor 3)
- CBR3 (carbonyl reductase 3)
- CCND1 (cyclin D1)
- CHST10 (carbohydrate sulfotransferase 10)
- COIL (coilin)
- CRMP1 (collapsin response mediator protein 1)
- CTCF (CCCTC-binding factor)
- DEPDC1 (DEP domain containing 1)
- DKK1 (dickkopf Wnt signaling pathway inhibitor 1)
- DNAAF2 (dynein axonemal assembly factor 2)
- DSCAM (DS cell adhesion molecule)
- EFNA1 (ephrin A1)
- EGR3 (early growth response 3)
- FAM30A (family with sequence similarity 30 member A)
- FGD1 (FYVE, RhoGEF and PH domain containing 1)
- FJX1 (four-jointed box kinase 1)
- FOXA1 (forkhead box A1)
- GABPA (GA binding protein transcription factor subunit alpha)
- GABPB1 (GA binding protein transcription factor subunit beta 1)
- GATA4 (GATA binding protein 4)
- GPR87 (G protein-coupled receptor 87)
- GPRC5C (G protein-coupled receptor class C group 5 member C)
- GTF2IRD1 (GTF2I repeat domain containing 1)
- HDAC7 (histone deacetylase 7)
- HIVEP1 (HIVEP zinc finger 1)
- HOXC11 (homeobox C11)
- IFNGR2 (interferon gamma receptor 2)
- IL15RA (interleukin 15 receptor subunit alpha)
- INHBB (inhibin subunit beta B)
- IRF2 (interferon regulatory factor 2)
- IRS1 (insulin receptor substrate 1)
- IRX5 (iroquois homeobox 5)
- ITPKB (inositol-trisphosphate 3-kinase B)
- KCTD15 (potassium channel tetramerization domain containing 15)
- KDM8 (lysine demethylase 8 (putative))
- LMNB1 (lamin B1)
- LY6G5C (lymphocyte antigen 6 family member G5C)
- MC1R (melanocortin 1 receptor)
- MEPCE (methylphosphate capping enzyme)
- METTL4 (methyltransferase 4, N6-adenosine)
- MSL1 (MSL complex subunit 1)
- MYC (MYC proto-oncogene, bHLH transcription factor)
- N4BP2L2-IT2 (N4BPL2 intronic transcript 2)
- NOD1 (nucleotide binding oligomerization domain containing 1)
- NPY1R (neuropeptide Y receptor Y1)
- NRIP1 (nuclear receptor interacting protein 1)
- NUAK1 (NUAK family kinase 1)
- P2RY6 (pyrimidinergic receptor P2Y6)
- PDGFA (platelet derived growth factor subunit A)
- PGGT1B (protein geranylgeranyltransferase type I subunit beta)
- PHEX (phosphate regulating endopeptidase X-linked)
- PHLDA3 (pleckstrin homology like domain family A member 3)
- POGK (pogo transposable element derived with KRAB domain)
- PRR15L (proline rich 15 like)
- PTPN9 (protein tyrosine phosphatase non-receptor type 9)
- R3HCC1L (R3H domain and coiled-coil containing 1 like)
- RASGRP1 (RAS guanyl releasing protein 1)
- RBM23 (RNA binding motif protein 23)
- SEMA4C (semaphorin 4C)
- SETD1B (SET domain containing 1B, histone lysine methyltransferase)
- SFMBT1 (Scm like with four mbt domains 1)
- SLC6A14 (solute carrier family 6 member 14)
- SMAD7 (SMAD family member 7)
- SNHG3 (small nucleolar RNA host gene 3)
- SPACA9 (sperm acrosome associated 9)
- SREK1 (splicing regulatory glutamic acid and lysine rich protein 1)
- SRSF4 (serine and arginine rich splicing factor 4)
- STC2 (stanniocalcin 2)
- TGIF1 (TGFB induced factor homeobox 1)
- TLCD3A (TLC domain containing 3A)
- TNFRSF1A (TNF receptor superfamily member 1A)
- TRIB1 (tribbles pseudokinase 1)
- TRIB3 (tribbles pseudokinase 3)
- TRIM16 (tripartite motif containing 16)
- TRIM8 (tripartite motif containing 8)
- TSKU (tsukushi, small leucine rich proteoglycan)
- VPS54 (VPS54 subunit of GARP complex)
- XBP1 (X-box binding protein 1)
- YJU2 (YJU2 splicing factor homolog)
- ZBTB1 (zinc finger and BTB domain containing 1)
- ZC3H4 (zinc finger CCCH-type containing 4)
- ZHX2 (zinc fingers and homeoboxes 2)
- ZIC1 (Zic family zinc finger 1)
- ZNF573 (zinc finger protein 573)
- ZNF668 (zinc finger protein 668)
- ZNF692 (zinc finger protein 692)
- ZNF787 (zinc finger protein 787)
- ZNHIT2 (zinc finger HIT-type containing 2)
